Organism: Homo sapiens
Source: Harmonizome dataset Tahoe Therapeutics Tahoe 100M Perturbation Atlas
Set type: drug perturbation
Association: gene-drug perturbation associations by differential expression of gene following drug perturbation
Measurement: gene expression by RNA-seq

Increased expression (100):
- HSPA5 (heat shock protein family A (Hsp70) member 5)
- HSP90B1 (heat shock protein 90 beta family member 1)
- BTBD9 (BTB domain containing 9)
- P4HA1 (prolyl 4-hydroxylase subunit alpha 1)
- UBR2 (ubiquitin protein ligase E3 component n-recognin 2)
- ERO1A (endoplasmic reticulum oxidoreductase 1 alpha)
- MBNL2 (muscleblind like splicing regulator 2)
- B4GALT5 (beta-1,4-galactosyltransferase 5)
- FNDC3B (fibronectin type III domain containing 3B)
- ZMYM2 (zinc finger MYM-type containing 2)
- PGK1 (phosphoglycerate kinase 1)
- PDIA4 (protein disulfide isomerase family A member 4)
- GBE1 (1,4-alpha-glucan branching enzyme 1)
- ATP2C2 (ATPase secretory pathway Ca2+ transporting 2)
- RNF149 (ring finger protein 149)
- IFNGR1 (interferon gamma receptor 1)
- MYH9 (myosin heavy chain 9)
- TM9SF2 (transmembrane 9 superfamily member 2)
- PACSIN2 (protein kinase C and casein kinase substrate in neurons 2)
- RAD51B (RAD51 paralog B)
- BHLHE40 (basic helix-loop-helix family member e40)
- XPO1 (exportin 1)
- MCTP2 (multiple C2 and transmembrane domain containing 2)
- FNIP1 (folliculin interacting protein 1)
- SAMD12 (sterile alpha motif domain containing 12)
- ARHGAP32 (Rho GTPase activating protein 32)
- FNDC3A (fibronectin type III domain containing 3A)
- FAT1 (FAT atypical cadherin 1)
- HYOU1 (hypoxia up-regulated 1)
- DIAPH3 (diaphanous related formin 3)
- YEATS2 (YEATS domain containing 2)
- ESYT2 (extended synaptotagmin 2)
- KMT2C (lysine methyltransferase 2C)
- PDIA3 (protein disulfide isomerase family A member 3)
- HELZ (helicase with zinc finger)
- PDK3 (pyruvate dehydrogenase kinase 3)
- AGAP1 (ArfGAP with GTPase domain, ankyrin repeat and PH domain 1)
- AP3B1 (adaptor related protein complex 3 subunit beta 1)
- GNPDA1 (glucosamine-6-phosphate deaminase 1)
- PDIA6 (protein disulfide isomerase family A member 6)
- TXNIP (thioredoxin interacting protein)
- MLPH (melanophilin)
- CD46 (CD46 molecule)
- HIVEP3 (HIVEP zinc finger 3)
- RAB1A (RAB1A, member RAS oncogene family)
- PLOD2 (procollagen-lysine,2-oxoglutarate 5-dioxygenase 2)
- EIF4B (eukaryotic translation initiation factor 4B)
- KDM3A (lysine demethylase 3A)
- PABPC1 (poly(A) binding protein cytoplasmic 1)
- USP34 (ubiquitin specific peptidase 34)
- RALGAPA2 (Ral GTPase activating protein catalytic subunit alpha 2)
- HNRNPA1 (heterogeneous nuclear ribonucleoprotein A1)
- SBF2 (SET binding factor 2)
- ZNF652 (zinc finger protein 652)
- EGLN3 (egl-9 family hypoxia inducible factor 3)
- PIK3C2A (phosphatidylinositol-4-phosphate 3-kinase catalytic subunit type 2 alpha)
- UBC (ubiquitin C)
- MBOAT2 (membrane bound glycerophospholipid O-acyltransferase 2)
- RUNX1 (RUNX family transcription factor 1)
- APOL1 (apolipoprotein L1)
- BIRC6 (baculoviral IAP repeat containing 6)
- OGA (O-GlcNAcase)
- SCFD1 (sec1 family domain containing 1)
- RREB1 (ras responsive element binding protein 1)
- ADAR (adenosine deaminase RNA specific)
- ENO1 (enolase 1)
- DENND4C (DENN domain containing 4C)
- CMIP (c-Maf inducing protein)
- SEL1L (SEL1L adaptor subunit of SYVN1 ubiquitin ligase)
- AHI1 (Abelson helper integration site 1)
- CLTC (clathrin heavy chain)
- ASPH (aspartate beta-hydroxylase)
- TRERF1 (transcriptional regulating factor 1)
- DSPP (dentin sialophosphoprotein)
- PRELID2 (PRELI domain containing 2)
- CLMN (calmin)
- ARRDC3 (arrestin domain containing 3)
- SORBS1 (sorbin and SH3 domain containing 1)
- XRN1 (5'-3' exoribonuclease 1)
- AHNAK (AHNAK nucleoprotein)
- KANSL1 (KAT8 regulatory NSL complex subunit 1)
- GOLGA4 (golgin A4)
- ARGLU1 (arginine and glutamate rich 1)
- CAMTA1 (calmodulin binding transcription activator 1)
- RBM33 (RNA binding motif protein 33)
- ABCA1 (ATP binding cassette subfamily A member 1)
- KDM6A (lysine demethylase 6A)
- RYK (receptor like tyrosine kinase)
- USP49 (ubiquitin specific peptidase 49)
- GSDMB (gasdermin B)
- USPL1 (ubiquitin specific peptidase like 1)
- AAK1 (AP2 associated kinase 1)
- UBE2O (ubiquitin conjugating enzyme E2 O)
- KDM3B (lysine demethylase 3B)
- HBS1L (HBS1 like translational GTPase)
- MGAT5 (alpha-1,6-mannosylglycoprotein 6-beta-N-acetylglucosaminyltransferase)
- ZDHHC20 (zDHHC palmitoyltransferase 20)
- UBR5 (ubiquitin protein ligase E3 component n-recognin 5)
- GSK3B (glycogen synthase kinase 3 beta)
- TAF15 (TATA-box binding protein associated factor 15)

Decreased expression (100):
- LMO7 (LIM domain 7)
- EGR1 (early growth response 1)
- ANXA2 (annexin A2)
- B2M (beta-2-microglobulin)
- STAT1 (signal transducer and activator of transcription 1)
- EZR (ezrin)
- CYP3A5 (cytochrome P450 family 3 subfamily A member 5)
- DNAJC15 (DnaJ heat shock protein family (Hsp40) member C15)
- SLC12A2 (solute carrier family 12 member 2)
- TPT1 (tumor protein, translationally-controlled 1)
- MACC1 (MET transcriptional regulator MACC1)
- MYO1E (myosin IE)
- VCL (vinculin)
- IFI6 (interferon alpha inducible protein 6)
- EPSTI1 (epithelial stromal interaction 1)
- SQSTM1 (sequestosome 1)
- C6orf132 (chromosome 6 open reading frame 132)
- SP100 (SP100 nuclear body protein)
- PTMA (prothymosin alpha)
- PLSCR1 (phospholipid scramblase 1)
- RAB7A (RAB7A, member RAS oncogene family)
- JUN (Jun proto-oncogene, AP-1 transcription factor subunit)
- MX1 (MX dynamin like GTPase 1)
- SYNE2 (spectrin repeat containing nuclear envelope protein 2)
- MX2 (MX dynamin like GTPase 2)
- FOS (Fos proto-oncogene, AP-1 transcription factor subunit)
- RIGI (RNA sensor RIG-I)
- EXT1 (exostosin glycosyltransferase 1)
- AREG (amphiregulin)
- LOC102724023 (glutamine amidotransferase class 1 domain containing 3B)
- ERN1 (endoplasmic reticulum to nucleus signaling 1)
- HLA-B (major histocompatibility complex, class I, B)
- RPS6 (ribosomal protein S6)
- TJP1 (tight junction protein 1)
- ERBIN (erbb2 interacting protein)
- PERP (p53 apoptosis effector related to PMP22)
- PMP22 (peripheral myelin protein 22)
- EPHB2 (EPH receptor B2)
- INTS6 (integrator complex subunit 6)
- CCNL1 (cyclin L1)
- SLC38A1 (solute carrier family 38 member 1)
- ITGA6 (integrin subunit alpha 6)
- ACTG1 (actin gamma 1)
- EFNB2 (ephrin B2)
- EPS8 (EGFR pathway substrate 8, signaling adaptor)
- ZBTB20 (zinc finger and BTB domain containing 20)
- ZFP36L1 (ZFP36 like 1 zinc finger CCCH-type)
- NAALADL2 (N-acetylated alpha-linked acidic dipeptidase like 2)
- NKD1 (NKD inhibitor of Wnt signaling pathway 1)
- MCTP1 (multiple C2 and transmembrane domain containing 1)
- KIAA1217 (KIAA1217)
- GCC2 (GRIP and coiled-coil domain containing 2)
- RPLP1 (ribosomal protein lateral stalk subunit P1)
- TMSB10 (thymosin beta 10)
- NFKBIZ (NFKB inhibitor zeta)
- ARIH1 (ariadne RBR E3 ubiquitin protein ligase 1)
- SIPA1L2 (signal induced proliferation associated 1 like 2)
- KLF6 (KLF transcription factor 6)
- IFI27 (interferon alpha inducible protein 27)
- TNS4 (tensin 4)
- VMP1 (vacuole membrane protein 1)
- HNRNPC (heterogeneous nuclear ribonucleoprotein C)
- ANKHD1 (ankyrin repeat and KH domain containing 1)
- RPL34 (ribosomal protein L34)
- RPS27 (ribosomal protein S27)
- SNTB1 (syntrophin beta 1)
- POTEF (POTE ankyrin domain family member F)
- RSAD2 (radical S-adenosyl methionine domain containing 2)
- EIF1 (eukaryotic translation initiation factor 1)
- FOXP1 (forkhead box P1)
- SHB (SH2 domain containing adaptor protein B)
- STAT3 (signal transducer and activator of transcription 3)
- TOX3 (TOX high mobility group box family member 3)
- UBAP2 (ubiquitin associated protein 2)
- PHACTR4 (phosphatase and actin regulator 4)
- SLC7A1 (solute carrier family 7 member 1)
- LCN2 (lipocalin 2)
- RPS19 (ribosomal protein S19)
- ETV6 (ETS variant transcription factor 6)
- NFAT5 (nuclear factor of activated T cells 5)
- RPL12 (ribosomal protein L12)
- MT2A (metallothionein 2A)
- BPTF (bromodomain PHD finger transcription factor)
- ZSWIM6 (zinc finger SWIM-type containing 6)
- FTL (ferritin light chain)
- RPL26 (ribosomal protein L26)
- CLDN4 (claudin 4)
- RPL35A (ribosomal protein L35a)
- DDIT3 (DNA damage inducible transcript 3)
- XAF1 (XIAP associated factor 1)
- MCU (mitochondrial calcium uniporter)
- ARHGEF38 (Rho guanine nucleotide exchange factor 38)
- SPATA13 (spermatogenesis associated 13)
- ADIPOR2 (adiponectin receptor 2)
- RPS8 (ribosomal protein S8)
- RPS3 (ribosomal protein S3)
- CATSPERB (catsper channel auxiliary subunit beta)
- HLA-A (major histocompatibility complex, class I, A)
- NCOA7 (nuclear receptor coactivator 7)
- TC2N (tandem C2 domains, nuclear)

Gene list: Pemetrexed_COLO 205
Pemetrexed perturbation in COLO 205 cell line (Tahoe Therapeutics)
